Gene list: CRCGN008_HEPG2_24H:B07
Species: Homo sapiens
Database: Harmonizome dataset Carcinogenome Chemical Perturbation Carcinogenicity Signatures
Description: 2,4,5-trichlorophenoxyacetic acid 40.0 um perturbation at 24 h in HEPG2 (Carcinogenome)
Set type: small molecule perturbation
Association: gene-small molecule perturbation associations by differential expression of gene following small molecule perturbation
Measurement: gene expression by L1000 assay

Increased expression (54):
- IKBKE (inhibitor of nuclear factor kappa B kinase subunit epsilon)
- RPL39L (ribosomal protein L39 like)
- C2CD2 (C2 calcium dependent domain containing 2)
- ST3GAL5 (ST3 beta-galactoside alpha-2,3-sialyltransferase 5)
- AMDHD2 (amidohydrolase domain containing 2)
- HERC6 (HECT and RLD domain containing E3 ubiquitin protein ligase family member 6)
- E2F2 (E2F transcription factor 2)
- INPP4B (inositol polyphosphate-4-phosphatase type II B)
- PRR15L (proline rich 15 like)
- HLA-DMA (major histocompatibility complex, class II, DM alpha)
- PPARG (peroxisome proliferator activated receptor gamma)
- SNAP25 (synaptosome associated protein 25)
- SSBP2 (single stranded DNA binding protein 2)
- GPER1 (G protein-coupled estrogen receptor 1)
- KCNK1 (potassium two pore domain channel subfamily K member 1)
- VGLL4 (vestigial like family member 4)
- PRKCH (protein kinase C eta)
- TIAM1 (TIAM Rac1 associated GEF 1)
- CCNF (cyclin F)
- CYCS (cytochrome c, somatic)
- LPAR2 (lysophosphatidic acid receptor 2)
- MBNL1 (muscleblind like splicing regulator 1)
- EPHA3 (EPH receptor A3)
- CCNH (cyclin H)
- DCUN1D4 (defective in cullin neddylation 1 domain containing 4)
- IL17RB (interleukin 17 receptor B)
- PLSCR3 (phospholipid scramblase 3)
- CDCA4 (cell division cycle associated 4)
- NMU (neuromedin U)
- XRCC6 (X-ray repair cross complementing 6)
- KIF20A (kinesin family member 20A)
- PAF1 (PAF1 component of Paf1/RNA polymerase II complex)
- MAP7 (microtubule associated protein 7)
- PSMB8 (proteasome 20S subunit beta 8)
- SLC4A4 (solute carrier family 4 member 4)
- HMGB2 (high mobility group box 2)
- GMIP (GEM interacting protein)
- DENND1C (DENN domain containing 1C)
- TLR4 (toll like receptor 4)
- TNIK (TRAF2 and NCK interacting kinase)
- IKZF1 (IKAROS family zinc finger 1)
- SCG2 (secretogranin II)
- GALNT12 (polypeptide N-acetylgalactosaminyltransferase 12)
- HPGDS (hematopoietic prostaglandin D synthase)
- GRWD1 (glutamate rich WD repeat containing 1)
- SLC10A2 (solute carrier family 10 member 2)
- STXBP2 (syntaxin binding protein 2)
- TLK2 (tousled like kinase 2)
- CLDN15 (claudin 15)
- BAMBI (BMP and activin membrane bound inhibitor)
- EVL (Enah/Vasp-like)
- PIK3C2B (phosphatidylinositol-4-phosphate 3-kinase catalytic subunit type 2 beta)
- VTA1 (vesicle trafficking 1)
- ST14 (ST14 transmembrane serine protease matriptase)

Decreased expression (42):
- ST6GALNAC2 (ST6 N-acetylgalactosaminide alpha-2,6-sialyltransferase 2)
- ZNF586 (zinc finger protein 586)
- LOC124907782 (dual specificity protein phosphatase 22)
- NRIP1 (nuclear receptor interacting protein 1)
- UBE3C (ubiquitin protein ligase E3C)
- HERPUD1 (homocysteine inducible ER protein with ubiquitin like domain 1)
- DHRS7 (dehydrogenase/reductase 7)
- TM9SF3 (transmembrane 9 superfamily member 3)
- CCNB2 (cyclin B2)
- SESN1 (sestrin 1)
- FOS (Fos proto-oncogene, AP-1 transcription factor subunit)
- OXA1L (OXA1L mitochondrial inner membrane insertase)
- KIT (KIT proto-oncogene, receptor tyrosine kinase)
- EXT1 (exostosin glycosyltransferase 1)
- TXNDC9 (thioredoxin domain containing 9)
- LGMN (legumain)
- COPS7A (COP9 signalosome subunit 7A)
- CHIC2 (cysteine rich hydrophobic domain 2)
- CRK (CRK proto-oncogene, adaptor protein)
- ZNF274 (zinc finger protein 274)
- H2BC21 (H2B clustered histone 21)
- KLHL21 (kelch like family member 21)
- PDIA5 (protein disulfide isomerase family A member 5)
- ZNF587 (zinc finger protein 587)
- WASHC4 (WASH complex subunit 4)
- GET1 (guided entry of tail-anchored proteins factor 1)
- ZNF787 (zinc finger protein 787)
- DDX3Y (DEAD-box helicase 3 Y-linked)
- CACNA2D3 (calcium voltage-gated channel auxiliary subunit alpha2delta 3)
- EMC6 (ER membrane protein complex subunit 6)
- UBE2M (ubiquitin conjugating enzyme E2 M)
- NFKBIE (NFKB inhibitor epsilon)
- KLF10 (KLF transcription factor 10)
- ATAD2B (ATPase family AAA domain containing 2B)
- PPP2R5E (protein phosphatase 2 regulatory subunit B'epsilon)
- STXBP1 (syntaxin binding protein 1)
- PIGQ (phosphatidylinositol glycan anchor biosynthesis class Q)
- KLHL25 (kelch like family member 25)
- RARRES2 (retinoic acid receptor responder 2)
- NANOS3 (nanos C2HC-type zinc finger 3)
- UBXN4 (UBX domain protein 4)
- INSIG2 (insulin induced gene 2)
